Organism: Homo sapiens
Source: Enrichr library HDSigDB Human 2021
Set type: gene signatures collected for Huntington's disease research
Resource: https://www.hdinhd.org/

Genes (115):
- ACTR6 (actin related protein 6)
- ADAMTS19 (ADAM metallopeptidase with thrombospondin type 1 motif 19)
- ADGRA3 (adhesion G protein-coupled receptor A3)
- AEBP2 (AE binding protein 2)
- ARAP1 (ArfGAP with RhoGAP domain, ankyrin repeat and PH domain 1)
- ARFRP1 (ARF related protein 1)
- ARHGAP39 (Rho GTPase activating protein 39)
- ASPH (aspartate beta-hydroxylase)
- BCR (BCR activator of RhoGEF and GTPase)
- BYSL (bystin like)
- CCDC92 (coiled-coil domain containing 92)
- CDH18 (cadherin 18)
- CELA3A (chymotrypsin like elastase 3A)
- CELA3B (chymotrypsin like elastase 3B)
- CFL1 (cofilin 1)
- CRABP2 (cellular retinoic acid binding protein 2)
- DAPK3 (death associated protein kinase 3)
- DCK (deoxycytidine kinase)
- DEFA5 (defensin alpha 5)
- DHX9 (DExH-box helicase 9)
- DIDO1 (death inducer-obliterator 1)
- DLGAP2 (DLG associated protein 2)
- DNAH1 (dynein axonemal heavy chain 1)
- ENC1 (ectodermal-neural cortex 1)
- EPS8L1 (EPS8 signaling adaptor L1)
- ESCO1 (establishment of sister chromatid cohesion N-acetyltransferase 1)
- F2R (coagulation factor II thrombin receptor)
- FABP5 (fatty acid binding protein 5)
- FABP5P3 (fatty acid binding protein 5 pseudogene 3)
- FAM89A (family with sequence similarity 89 member A)
- FAT3 (FAT atypical cadherin 3)
- FBXO32 (F-box protein 32)
- FCER1G (Fc epsilon receptor Ig)
- FIGNL1 (fidgetin like 1)
- FKBP8 (FKBP prolyl isomerase 8)
- FOXD4 (forkhead box D4)
- FOXD4L1 (forkhead box D4 like 1)
- FOXD4L3 (forkhead box D4 like 3)
- FOXD4L4 (forkhead box D4 like 4)
- FOXD4L5 (forkhead box D4 like 5)
- FOXD4L6 (forkhead box D4 like 6)
- FOXP1 (forkhead box P1)
- FTSJ3 (FtsJ RNA 2'-O-methyltransferase 3)
- GPR22 (G protein-coupled receptor 22)
- GTSF1 (gametocyte specific factor 1)
- HMGCS2 (3-hydroxy-3-methylglutaryl-CoA synthase 2)
- HOXA9 (homeobox A9)
- HSPB6 (heat shock protein family B (small) member 6)
- HUWE1 (HECT, UBA and WWE domain containing E3 ubiquitin protein ligase 1)
- INHBE (inhibin subunit beta E)
- JAG1 (jagged canonical Notch ligand 1)
- KLF4 (KLF transcription factor 4)
- KLHL32 (kelch like family member 32)
- KLRB1 (killer cell lectin like receptor B1)
- KRTAP13-1 (keratin associated protein 13-1)
- KRTAP13-2 (keratin associated protein 13-2)
- KRTAP13-4 (keratin associated protein 13-4)
- KYAT3 (kynurenine aminotransferase 3)
- LRRFIP1 (LRR binding FLII interacting protein 1)
- MBTPS2 (membrane bound transcription factor peptidase, site 2)
- MDP1 (magnesium dependent phosphatase 1)
- MGARP (mitochondria localized glutamic acid rich protein)
- MIA3 (MIA SH3 domain ER export factor 3)
- MRPS2 (mitochondrial ribosomal protein S2)
- MUC1 (mucin 1, cell surface associated)
- NEU4 (neuraminidase 4)
- NGFR (nerve growth factor receptor)
- NOD1 (nucleotide binding oligomerization domain containing 1)
- OR10D3 (olfactory receptor family 10 subfamily D member 3)
- OR2T29 (olfactory receptor family 2 subfamily T member 29)
- OR2T4 (olfactory receptor family 2 subfamily T member 4)
- OR2T5 (olfactory receptor family 2 subfamily T member 5)
- OR6C1 (olfactory receptor family 6 subfamily C member 1)
- OSBP2 (oxysterol binding protein 2)
- PICK1 (protein interacting with PRKCA 1)
- PITRM1 (pitrilysin metallopeptidase 1)
- PLPPR1 (phospholipid phosphatase related 1)
- PPM1K (protein phosphatase, Mg2+/Mn2+ dependent 1K)
- PPP1R7 (protein phosphatase 1 regulatory subunit 7)
- PPP3CB (protein phosphatase 3 catalytic subunit beta)
- PSMD11 (proteasome 26S subunit, non-ATPase 11)
- RABEP1 (rabaptin, RAB GTPase binding effector protein 1)
- RFX7 (regulatory factor X7)
- RHOJ (ras homolog family member J)
- RNF17 (ring finger protein 17)
- S100B (S100 calcium binding protein B)
- SAFB (scaffold attachment factor B)
- SARAF (store-operated calcium entry associated regulatory factor)
- SART1 (spliceosome associated factor 1, recruiter of U4/U6.U5 tri-snRNP)
- SAXO6 (stabilizer of axonemal microtubules 6)
- SH3KBP1 (SH3 domain containing kinase binding protein 1)
- SHISA9 (shisa family member 9)
- SLC25A3 (solute carrier family 25 member 3)
- SLC2A2 (solute carrier family 2 member 2)
- SLC5A10 (solute carrier family 5 member 10)
- SMARCA2 (SWI/SNF related BAF chromatin remodeling complex subunit ATPase 2)
- SNX13 (sorting nexin 13)
- SORBS1 (sorbin and SH3 domain containing 1)
- SPAG6 (sperm associated antigen 6)
- SPHK2 (sphingosine kinase 2)
- TAF9B (TATA-box binding protein associated factor 9b)
- TGFB1I1 (transforming growth factor beta 1 induced transcript 1)
- THUMPD1 (THUMP domain 1 NAT10 acetyltransferase adaptor)
- TLN2 (talin 2)
- TPH2 (tryptophan hydroxylase 2)
- TTI2 (TELO2 interacting protein 2)
- TTYH2 (tweety family member 2)
- TUT1 (terminal uridylyl transferase 1, U6 snRNA-specific)
- UBTF (upstream binding transcription factor)
- VGLL4 (vestigial like family member 4)
- VPS13C (vacuolar protein sorting 13 homolog C)
- ZC3H14 (zinc finger CCCH-type containing 14)
- ZC3HAV1 (zinc finger CCCH-type containing, antiviral 1)
- ZCWPW1 (zinc finger CW-type and PWWP domain containing 1)
- ZNF771 (zinc finger protein 771)

Gene set: Genes Up-Regulated In Influence Of REST Knock Down On Expression In HdhQ7 Control Mice GSE42107
Study: GSE42107
